Organism: Homo sapiens
Source: CM4AI KOLF21J CRISPRi Gene Perturbation Atlas, Harmonizome

Up-regulated genes (211):
ABLIM3, ACKR3, ACR, ACSL1, ADAD1, ADAM7, ADGRG1, ADGRG4, ADRA1B, ADRB1, AGXT2, AKAP7, ALOX15, ANGPTL3, ANGPTL6, ANKRD53, AP1M2, APOBEC3A, AQP7, ARHGEF3, ARMH2, ATAD2, ATP2C2, ATP5F1E, BRICD5,
BTNL8, C17orf100, C1orf232, C5AR2, C8orf74, CALML4, CALML6, CCR6, CD200R1, CD34, CD68, CH25H, CHRFAM7A, CHRM1, CHRNG, CIPC, CKS2, CLCA1, CLCN6, CLEC6A, CLMP, CPA4, CPHXL, CTAGE4, CYP3A4,
DDX55, DEFB121, DES, DHH, DKK2, DLK1, DOK7, DPH2, DPRX, DRGX, EFCC1, EMCN, EPHA10, ESF1, FAHD1, FAM151B, FAM161B, FAM169A, FAM181B, FBXO46, FBXO47, FETUB, FFAR4, FIBIN, GALE,
GFRAL, GHRH, GJD4, GLIPR1L2, GRM6, GSC, GSTK1, GSTT4, HAUS7, HBA1, HDHD2, HEATR9, HMX3, HTR3C, IDO2, IL6, IMPG1, INAFM2, KCNJ9, KCNK7, KCNS1, KIF12, KLHL10, KLHL35, KRT72,
KRTAP5-2, LIPC, LOC124909439, LRRC24, LRRC66, LTF, LY6G5C, LY6S, MAG, MAGEB1, MCCC2, MIP, MORN5, MR1, MSANTD1, MYBBP1A, MYF6, MYH7B, MYLK4, MYO1A, NAPSA, NASP, NAT16, NFATC3, NFILZ,
NKX2-8, NPFFR1, NPR3, NR1I3, NXPE4, OR10G4, OR9A4, PANX2, PAOX, PAX3, PCDHB7, PDC, PDZRN4, PEX6, PHOSPHO1, PLA2G4F, PM20D1, PPP1R37, PPP1R42, PRDM6, PRG2, PRG4, PRR18, PRR4, PUM1,
RAB40AL, RBM44, REELD1, RHOJ, RHOXF2, RNF135, RPL18, RUMY2, RXFP2, SERPINA5, SERPIND1, SIGLECL1, SLC25A52, SLC39A12, SLC9A3, SMCO3, SMPD1, SMPX, SPAAR, SPAM1, SPATA31C1, SPINK4, SPMIP1, SRMS, SSB,
ST6GALNAC1, STARD6, TAGLN, TDO2, TDRD6, TEX15, TG, TLR6, TMCO2, TMEM232, TMEM86A, TMPRSS6, TNS4, TOPAZ1, TRHR, TTC29, UBASH3A, UGT1A8, UMOD, UMODL1, UNC45B, UQCRC1, USH1G, VDAC2, VSIG10L,
VSTM4, VTN, WDR54, WNT7A, WNT9B, ZBED6, ZFP92, ZNF311, ZNF479, ZNF593OS, ZNF652

Silenced gene: ZNF497
